Organism: Homo sapiens
Source: Enrichr library Proteomics Drug Atlas 2023
Set type: proteins whose abundance changes after treatment with a compound
Resource: https://www.nature.com/articles/s41587-022-01539-0

Up-regulated or higher (145):
- ABHD14A (abhydrolase domain containing 14A)
- ABITRAM (actin binding transcription modulator)
- AKAP12 (A-kinase anchoring protein 12)
- ALDH1L2 (aldehyde dehydrogenase 1 family member L2)
- ANKEF1 (ankyrin repeat and EF-hand domain containing 1)
- ANTXR1 (ANTXR cell adhesion molecule 1)
- AP4S1 (adaptor related protein complex 4 subunit sigma 1)
- ARG2 (arginase 2)
- ATP13A2 (ATPase cation transporting 13A2)
- B4GALNT1 (beta-1,4-N-acetyl-galactosaminyltransferase 1)
- BAG4 (BAG cochaperone 4)
- BCLAF3 (BCLAF1 and THRAP3 family member 3)
- BCOR (BCL6 corepressor)
- BLZF1 (basic leucine zipper nuclear factor 1)
- BTBD3 (BTB domain containing 3)
- C2CD4C (C2 calcium dependent domain containing 4C)
- CALU (calumenin)
- CCDC57 (coiled-coil domain containing 57)
- CDC37L1 (cell division cycle 37 like 1, HSP90 cochaperone)
- CHCHD1 (coiled-coil-helix-coiled-coil-helix domain containing 1)
- CLCN5 (Cl-/H+ antiporter 5)
- CLN3 (CLN3 lysosomal/endosomal transmembrane protein, battenin)
- CLTCL1 (clathrin heavy chain like 1)
- COL17A1 (collagen type XVII alpha 1 chain)
- COPRS (coordinator of PRMT5 and differentiation stimulator)
- CRY2 (cryptochrome circadian regulator 2)
- CYP51A1 (cytochrome P450 family 51 subfamily A member 1)
- DMTF1 (cyclin D binding myb like transcription factor 1)
- DMTN (dematin actin binding protein)
- ENC1 (ectodermal-neural cortex 1)
- ERICH5 (glutamate rich 5)
- F2RL1 (F2R like trypsin receptor 1)
- FAM120C (family with sequence similarity 120 member C)
- FAM133B (family with sequence similarity 133 member B)
- FAM171A1 (family with sequence similarity 171 member A1)
- FAM20C (FAM20C golgi associated secretory pathway kinase)
- FAM241A (family with sequence similarity 241 member A)
- FBXL14 (F-box and leucine rich repeat protein 14)
- FBXL15 (F-box and leucine rich repeat protein 15)
- FIZ1 (FLT3 interacting zinc finger 1)
- FKBP1A (FKBP prolyl isomerase 1A)
- FLNB (filamin B)
- FRMPD3 (FERM and PDZ domain containing 3)
- FZD7 (frizzled class receptor 7)
- GGT1 (gamma-glutamyltransferase 1)
- GID4 (GID complex subunit 4 homolog)
- GLMP (glycosylated lysosomal membrane protein)
- GLS (glutaminase)
- GPR179 (G protein-coupled receptor 179)
- GPSM2 (G protein signaling modulator 2)
- GREB1 (growth regulating estrogen receptor binding 1)
- HMGN3 (high mobility group nucleosomal binding domain 3)
- HOXA10 (homeobox A10)
- ITGA6 (integrin subunit alpha 6)
- KIAA0513 (KIAA0513)
- KLHL9 (kelch like family member 9)
- KMT5B (lysine methyltransferase 5B)
- LAMC3 (laminin subunit gamma 3)
- LEPROTL1 (leptin receptor overlapping transcript like 1)
- LIMCH1 (LIM and calponin homology domains 1)
- MAGEA2 (MAGE family member A2)
- MBNL2 (muscleblind like splicing regulator 2)
- MCF2L (MCF.2 cell line derived transforming sequence like)
- MICB (MHC class I polypeptide-related sequence B)
- MIEN1 (migration and invasion enhancer 1)
- MIIP (migration and invasion inhibitory protein)
- MSANTD4 (Myb/SANT DNA binding domain containing 4 with coiled-coils)
- MYLK (myosin light chain kinase)
- MYO18B (myosin XVIIIB)
- NMU (neuromedin U)
- NOP10 (NOP10 ribonucleoprotein)
- NPNT (nephronectin)
- OBSL1 (obscurin like cytoskeletal adaptor 1)
- OPHN1 (oligophrenin 1)
- OSBPL1A (oxysterol binding protein like 1A)
- OSGIN2 (oxidative stress induced growth inhibitor family member 2)
- PABPC1 (poly(A) binding protein cytoplasmic 1)
- PBX3 (PBX homeobox 3)
- PDCD6 (programmed cell death 6)
- PDP2 (pyruvate dehydrogenase phosphatase catalytic subunit 2)
- PDXK (pyridoxal kinase)
- PHLPP2 (PH domain and leucine rich repeat protein phosphatase 2)
- PIP5K1C (phosphatidylinositol-4-phosphate 5-kinase type 1 gamma)
- PLEKHH2 (pleckstrin homology, MyTH4 and FERM domain containing H2)
- POLR3K (RNA polymerase III subunit K)
- PTTG1IP (PTTG1 interacting protein)
- RAD52 (RAD52 DNA repair protein)
- RAP1B (RAP1B, member of RAS oncogene family)
- RBM3 (RNA binding motif protein 3)
- RHOBTB3 (Rho related BTB domain containing 3)
- RNF145 (ring finger protein 145)
- RNF220 (ring finger protein 220)
- ROBO3 (roundabout guidance receptor 3)
- RTN1 (reticulon 1)
- SCMH1 (Scm polycomb group protein homolog 1)
- SERINC5 (serine incorporator 5)
- SERPINB8 (serpin family B member 8)
- SFXN4 (sideroflexin 4)
- SH3RF2 (SH3 domain containing ring finger 2)
- SHROOM3 (shroom family member 3)
- SLC16A6 (solute carrier family 16 member 6)
- SLC2A4RG (SLC2A4 regulator)
- SLC35A3 (solute carrier family 35 member A3)
- SLC38A2 (solute carrier family 38 member 2)
- SMIM12 (small integral membrane protein 12)
- SPATA13 (spermatogenesis associated 13)
- SPATA2 (spermatogenesis associated 2)
- SPRED2 (sprouty related EVH1 domain containing 2)
- SQLE (squalene epoxidase)
- SREBF2 (sterol regulatory element binding transcription factor 2)
- SUPT7L (SPT7 like, STAGA complex subunit gamma)
- TBX3 (T-box transcription factor 3)
- TCF12 (transcription factor 12)
- THAP11 (THAP domain containing 11)
- THBS2 (thrombospondin 2)
- TIMM10B (translocase of inner mitochondrial membrane 10B)
- TJP1 (tight junction protein 1)
- TMBIM6 (transmembrane BAX inhibitor motif containing 6)
- TMC4 (transmembrane channel like 4)
- TMEM97 (transmembrane protein 97)
- TNFRSF10B (TNF receptor superfamily member 10b)
- TPST2 (tyrosylprotein sulfotransferase 2)
- TREX1 (three prime repair exonuclease 1)
- TRIM62 (tripartite motif containing 62)
- TSPAN6 (tetraspanin 6)
- UBE2G2 (ubiquitin conjugating enzyme E2 G2)
- UCHL5 (ubiquitin C-terminal hydrolase L5)
- UNC13C (unc-13 homolog C)
- UPP1 (uridine phosphorylase 1)
- USH2A (usherin)
- USP27X (ubiquitin specific peptidase 27 X-linked)
- VWA3B (von Willebrand factor A domain containing 3B)
- VWA5A (von Willebrand factor A domain containing 5A)
- ZBED2 (zinc finger BED-type containing 2)
- ZBED6 (zinc finger BED-type containing 6)
- ZBTB7B (zinc finger and BTB domain containing 7B)
- ZC3H12A (zinc finger CCCH-type containing 12A)
- ZNF227 (zinc finger protein 227)
- ZNF274 (zinc finger protein 274)
- ZNF362 (zinc finger protein 362)
- ZNF440 (zinc finger protein 440)
- ZNF480 (zinc finger protein 480)
- ZNF761 (zinc finger protein 761)
- ZNF814 (zinc finger protein 814)
- ZSCAN31 (zinc finger and SCAN domain containing 31)

Down-regulated or lower (150):
ABHD17C, ABHD4, ADGRL1, ADIPOR1, ALDOC, ANGPTL4, ARHGAP42, ATP5IF1, ATXN7L3B, AZGP1, BBS1, BCO2, C1QBP, C2CD3, CCDC77, CEP295, CFAP57, CMC1, COL1A1, COQ2, COQ4, CREB3L2, CSGALNACT2, CYP27B1, DBNL,
DDX3Y, DNASE1L1, EIF5A2, ELF3, ELK4, EME1, ENDOG, EPHX4, ERC2, ERCC8, F13A1, FAM110A, FAM241B, FBXL19, FGB, FN1, FNIP1, FZD3, GALNT4, GORASP1, HERC6, HEXD, HGH1, HIPK1, HLA-F,
HOXA7, IFIT3, IGFBP3, ISL2, ITGA7, ITGB3BP, LACTB2, LAMA1, LINS1, LMTK2, LRRCC1, MAGEF1, MED12L, MERTK, MFSD6, MKNK2, MKRN1, MR1, MROH6, MT1F, MT1X, MTMR10, N4BP2L2, NEB, NIPSNAP3A,
NKAPD1, NLGN2, NME6, NOVA1, NUDT14, ONECUT2, PAIP2, PCBD1, PCBD2, PCLO, PECR, PET100, PEX7, PITX1, PLEKHG1, PLXNB1, POF1B, PREX1, PRKCH, PTPRD, PYGM, RAB17, RBKS, RMND1, RNF223,
RNF7, RPL26, SBSN, SCAND1, SEMA4G, SET, SGSH, SIGIRR, SLC22A23, SLC25A46, SLC3A2, SNCA, SORT1, SPATA31D1, SPATA33, SPCS3, SPEG, SPSB3, TANC2, TGDS, THAP1, TMEM64, TNNC2, TOB1, TOX2,
TP53I11, TPM4, TRANK1, TRIM15, TSC22D1, TSTD1, TTC39B, UBE2W, UBOX5, USE1, USP46, WHAMM, ZBTB45, ZDHHC12, ZKSCAN4, ZMYND19, ZNF160, ZNF205, ZNF219, ZNF282, ZNF3, ZNF354B, ZNF576, ZNF581, ZNF654

Set: Terbinafine
